Organism: Homo sapiens
Source: Enrichr library LINCS L1000 Chem Pert
Set type: genes differentially expressed after treatment with a drug or compound
Resource: https://clue.io/

Up-regulated or higher (38):
- ACSL5 (acyl-CoA synthetase long chain family member 5)
- ACVR1 (activin A receptor type 1)
- ADRA1A (adrenoceptor alpha 1A)
- AGO2 (argonaute RISC catalytic component 2)
- AMT (aminomethyltransferase)
- AMZ2 (archaelysin family metallopeptidase 2)
- ATAD2 (ATPase family AAA domain containing 2)
- BAZ2A (bromodomain adjacent to zinc finger domain 2A)
- BCKDK (branched chain keto acid dehydrogenase kinase)
- BCL10 (BCL10 immune signaling adaptor)
- CAPRIN1 (cell cycle associated protein 1)
- CCDC22 (CCC complex scaffolding subunit CCDC22)
- CIAPIN1 (cytokine induced apoptosis inhibitor 1)
- DAZAP2 (DAZ associated protein 2)
- DICER1 (dicer 1, ribonuclease III)
- DLG1 (discs large MAGUK scaffold protein 1)
- EDA (ectodysplasin A)
- EPB41L3 (erythrocyte membrane protein band 4.1 like 3)
- FAM234B (family with sequence similarity 234 member B)
- FOXC2 (forkhead box C2)
- HDC (histidine decarboxylase)
- HSPH1 (heat shock protein family H (Hsp110) member 1)
- IGHM (immunoglobulin heavy constant mu)
- INTS9 (integrator complex subunit 9)
- INVS (inversin)
- ITGA2B (integrin subunit alpha 2b)
- LYRM1 (LYR motif containing 1)
- MELK (maternal embryonic leucine zipper kinase)
- NR0B1 (nuclear receptor subfamily 0 group B member 1)
- NR0B2 (nuclear receptor subfamily 0 group B member 2)
- POLD4 (DNA polymerase delta 4, accessory subunit)
- RNF34 (ring finger protein 34)
- TFDP1 (transcription factor Dp-1)
- TFEB (transcription factor EB)
- VIPAS39 (VPS33B interacting protein, apical-basolateral polarity regulator, spe-39 homolog)
- WASHC3 (WASH complex subunit 3)
- XK (X-linked Kx blood group antigen, Kell and VPS13A binding protein)
- ZNF586 (zinc finger protein 586)

Down-regulated or lower (38):
- KDELR2 (KDEL endoplasmic reticulum protein retention receptor 2)
- ITCH (itchy E3 ubiquitin protein ligase)
- DLK2 (delta like non-canonical Notch ligand 2)
- CCDC40 (coiled-coil domain 40 molecular ruler complex subunit)
- PKLR (pyruvate kinase L/R)
- DTX2 (deltex E3 ubiquitin ligase 2)
- KIAA0509
- COPS8 (COP9 signalosome subunit 8)
- MICALL1 (MICAL like 1)
- EDA2R (ectodysplasin A2 receptor)
- ARHGEF2 (Rho/Rac guanine nucleotide exchange factor 2)
- COPS7B (COP9 signalosome subunit 7B)
- SKIC2 (SKI2 subunit of superkiller complex)
- DPT (dermatopontin)
- FFAR2 (free fatty acid receptor 2)
- PIGB (phosphatidylinositol glycan anchor biosynthesis class B)
- TNFRSF21 (TNF receptor superfamily member 21)
- BGN (biglycan)
- SOX11 (SRY-box transcription factor 11)
- LMF2 (lipase maturation factor 2)
- FASTKD2 (FASTK mitochondrial RNA regulator 2)
- ALDH7A1 (aldehyde dehydrogenase 7 family member A1)
- BEX4 (brain expressed X-linked 4)
- ASIC2 (acid sensing ion channel subunit 2)
- GATA3 (GATA binding protein 3)
- ADCY9 (adenylate cyclase 9)
- PPIL2 (peptidylprolyl isomerase like 2)
- GPD2 (glycerol-3-phosphate dehydrogenase 2)
- CRYZ (crystallin zeta)
- CCDC33 (coiled-coil domain containing 33)
- MRPS2 (mitochondrial ribosomal protein S2)
- HLA-DRA (major histocompatibility complex, class II, DR alpha)
- RPL18 (ribosomal protein L18)
- DCP1A (decapping mRNA 1A)
- NRIP3 (nuclear receptor interacting protein 3)
- CHL1 (cell adhesion molecule L1 like)
- DCAF6 (DDB1 and CUL4 associated factor 6)
- PRKACA (protein kinase cAMP-activated catalytic subunit alpha)

Gene list: CPC004 HCC515 6H-pifithrin- ?-10.0
